Set: Flumatinib (mesylate)_NCI-H1792
Species: Homo sapiens
Database: Harmonizome dataset Tahoe Therapeutics Tahoe 100M Perturbation Atlas
Description: Flumatinib (mesylate) perturbation in NCI-H1792 cell line (Tahoe Therapeutics)
Set type: drug perturbation
Association: gene-drug perturbation associations by differential expression of gene following drug perturbation
Measurement: gene expression by RNA-seq

Increased expression (100):
VIM, CXCL8, FAM13A, TRIO, NAV2, MYH9, GPRC5A, GRB10, EEF2, DLG1, PRELID2, KCNMA1, SDK1, RPL4, HNRNPA1, ABCA1, DOCK5, TMSB4X, PGK1, SERPINE1, LRRFIP1, KMT2C, FLNB, ATP13A3, ESYT2,
PIAS2, UBA6, RIOK3, PKM, NGLY1, MEF2A, PFKP, ZMYND8, ANGPTL4, ITPR1, HSP90AB1, SLC6A6, SRRM2, PDK3, SCD, SMURF1, RARB, LIMCH1, RAI1, NAP1L1, KLF7, UACA, PARP8, PTPRF, OS9,
FMNL2, FHIP1A, PPP1R15A, RUNX1, ENO1, CA12, UBE2O, UBR4, SDC4, CACNB4, GPC6, ADAMTS14, HIVEP3, ACTN4, SEMA4B, RAB6A, FAM20C, BNIP3L, MYO1B, YWHAG, YEATS2, YWHAZ, ANKRD36, ANKRD11, PYGL,
RAB8B, RABGEF1, ADD3, CD109, DYNC1H1, PTP4A2, PTPN12, FLNA, NFE2L1, CAMK1D, PTK2, PTTG1IP, LOXL2, EGFR, SETD5, HERC3, RBMS3, RPL37A, PTPRR, SEC23A, ARHGEF3, AKAP12, VOPP1, PRKCE, MAP2K1

Decreased expression (100):
GAPDH, HSP90B1, CD55, FTL, SIPA1L1, FNDC3B, GLCCI1, ANKRD28, RAB1A, CD44, PDE4D, MT2A, ABL2, SOD2, BASP1, KYNU, ARIH1, P4HB, ZSWIM6, RBM39, IMMP2L, NTN4, RPS6, NR3C1, EGR1,
DPYD, DDIT3, H1-0, NRG1, NCOA7, YBX3, CSGALNACT1, UBC, NFKBIZ, ELL2, GFPT2, RPS19, SYAP1, CANX, FTH1, RPS21, ERN1, PTGS2, ATP2B1, NDRG1, IER3, HNRNPC, HIVEP2, MBNL1, AADAC,
LOX, NRP1, TNNC1, PNRC1, OSMR, ARHGAP5, RAB5A, SEMA3A, NIPBL, NF1, MAP1LC3B, RPLP1, RPS2, GLIS3, TASOR2, FNBP1, NLK, LTBP1, NABP1, TTC28, ERRFI1, HS2ST1, MYC, PALM2AKAP2, RAB27B,
MED13L, TXNIP, FOSB, TMEM263, KDM2A, KSR1, STXBP5, MAN2A1, DOCK4, DDX60L, RPL32, TENT5A, CTNNB1, HDLBP, VRK2, ZC3H12C, NUMB, FER, COXFA4L3, RPL12, TBL1XR1, MORF4L2, IL1R1, ACBD3, RAP1B
